# BRD-A79768653_sirolimus_HCC515_24_h_0.04_um

Organism: Homo sapiens
Source: Harmonizome dataset LINCS L1000 CMAP Signatures of Differentially Expressed Genes for Small Molecules
Set type: small molecule perturbation
Association: gene-small molecule associations by differential expression of gene following small molecule perturbation
Measurement: gene expression by L1000 assay

Increased expression (43):
- 1060P11.3
- ADD3 (adducin 3)
- ALDH5A1 (aldehyde dehydrogenase 5 family member A1)
- ASMTL (acetylserotonin O-methyltransferase like)
- ATF4 (activating transcription factor 4)
- BCL6 (BCL6 transcription repressor)
- BEX3 (brain expressed X-linked 3)
- C6orf62 (chromosome 6 open reading frame 62)
- CCDC28A (coiled-coil domain containing 28A)
- CD44 (CD44 molecule (IN blood group))
- CD9 (CD9 molecule)
- CEP68 (centrosomal protein 68)
- CHI3L1 (chitinase 3 like 1)
- EIF4B (eukaryotic translation initiation factor 4B)
- FGG (fibrinogen gamma chain)
- FN1 (fibronectin 1)
- FOLR1 (folate receptor alpha)
- FOS (Fos proto-oncogene, AP-1 transcription factor subunit)
- HACD1 (3-hydroxyacyl-CoA dehydratase 1)
- KLF6 (KLF transcription factor 6)
- LETMD1 (LETM1 domain containing 1)
- MXRA7 (matrix remodeling associated 7)
- NEAT1 (nuclear paraspeckle assembly transcript 1)
- NFATC3 (nuclear factor of activated T cells 3)
- P4HTM (prolyl 4-hydroxylase, transmembrane)
- PALLD (palladin, cytoskeletal associated protein)
- PAN2 (poly(A) specific ribonuclease subunit PAN2)
- PDGFD (platelet derived growth factor D)
- RBKS (ribokinase)
- RHOBTB3 (Rho related BTB domain containing 3)
- RPS4Y1 (ribosomal protein S4 Y-linked 1)
- SCNN1A (sodium channel epithelial 1 subunit alpha)
- SERINC3 (serine incorporator 3)
- SNHG32 (small nucleolar RNA host gene 32)
- SPARC (secreted protein acidic and cysteine rich)
- SPTSSA (serine palmitoyltransferase small subunit A)
- TGFBR2 (transforming growth factor beta receptor 2)
- TMEM230 (transmembrane protein 230)
- TP53I3 (tumor protein p53 inducible protein 3)
- TSC22D3 (TSC22 domain family member 3)
- TSPAN4 (tetraspanin 4)
- WNK1 (WNK lysine deficient protein kinase 1)
- YBX3 (Y-box binding protein 3)

Decreased expression (55):
- ABCC5 (ATP binding cassette subfamily C member 5)
- APOBEC3B (apolipoprotein B mRNA editing enzyme catalytic subunit 3B)
- ARHGDIB (Rho GDP dissociation inhibitor beta)
- C4BPA (complement component 4 binding protein alpha)
- CA2 (carbonic anhydrase 2)
- CALML4 (calmodulin like 4)
- CALR (calreticulin)
- CCL2 (C-C motif chemokine ligand 2)
- CD24 (CD24 molecule)
- CDA (cytidine deaminase)
- CDC25A (cell division cycle 25A)
- CSTA (cystatin A)
- CTSG (cathepsin G)
- CXCL8 (C-X-C motif chemokine ligand 8)
- FAS (Fas cell surface death receptor)
- G0S2 (G0/G1 switch 2)
- GAL (galanin and GMAP prepropeptide)
- GPER1 (G protein-coupled estrogen receptor 1)
- IGFBP3 (insulin like growth factor binding protein 3)
- IGHM (immunoglobulin heavy constant mu)
- IL13RA2 (interleukin 13 receptor subunit alpha 2)
- INPP4B (inositol polyphosphate-4-phosphatase type II B)
- ITGA4 (integrin subunit alpha 4)
- JCHAIN (joining chain of multimeric IgA and IgM)
- LTF (lactotransferrin)
- MMP12 (matrix metallopeptidase 12)
- MNDA (myeloid cell nuclear differentiation antigen)
- MS4A3 (membrane spanning 4-domains A3)
- MYLK (myosin light chain kinase)
- NES (nestin)
- NIBAN1 (niban apoptosis regulator 1)
- PLAAT4 (phospholipase A and acyltransferase 4)
- PLAC8 (placenta associated 8)
- PLAUR (plasminogen activator, urokinase receptor)
- PLK1 (polo like kinase 1)
- POU2AF1 (POU class 2 homeobox associating factor 1)
- PRKAR2B (protein kinase cAMP-dependent type II regulatory subunit beta)
- PROM1 (prominin 1)
- PSD3 (pleckstrin and Sec7 domain containing 3)
- RCAN1 (regulator of calcineurin 1)
- RCAN2 (regulator of calcineurin 2)
- RNASE2 (ribonuclease A family member 2)
- SERPINE2 (serpin family E member 2)
- SLC5A6 (solute carrier family 5 member 6)
- SPP1 (secreted phosphoprotein 1)
- TFRC (transferrin receptor)
- TGFA (transforming growth factor alpha)
- TIAM1 (TIAM Rac1 associated GEF 1)
- TLR4 (toll like receptor 4)
- TMEM158 (transmembrane protein 158)
- TMEM45A (transmembrane protein 45A)
- TNC (tenascin C)
- TPD52 (tumor protein D52)
- TSPAN8 (tetraspanin 8)
- USP6NL (USP6 N-terminal like)
